Organism: Homo sapiens
Source: Harmonizome dataset Tahoe Therapeutics Tahoe 100M Perturbation Atlas
Set type: drug perturbation
Association: gene-drug perturbation associations by differential expression of gene following drug perturbation
Measurement: gene expression by RNA-seq

Increased expression (100):
TIMP3 B2M CD55 ALCAM PALM2AKAP2 LMO7 POTEF HSP90AA1 RASAL2 AKAP13 IFIT2 KCNMA1 SLC35F3 PDE4D MTSS1 LDHA PDLIM5 TPT1 PLS3 FTH1 PODXL LRRFIP1 IFIT3 RCOR1 IFI6
PICALM CALB1 MSN ATP1B1 MT2A IFITM1 PSD3 CD44 TAGLN2 ATP2B4 HLA-A HERC4 TPI1 PCDH1 ZSWIM6 EIF2AK2 DIAPH1 MACF1 BCAR3 KCNK1 HIVEP3 RNF217 RPS3 CAV1 IFI27
SULF2 TSC22D1 HSPD1 SIK3 CDK6 GRB10 IFI44L ISG15 FTL KTN1 RPS17 HMGA2 CSTB MT1E ZC3HAV1 EFNA5 RPS12 DPYD INTS6 GBE1 ANO1 IL1RAPL1 FLG RPS6 SAMD9
ENO1 ZFP36L1 HIVEP2 GNB1 BNIP3L KLF5 LAMC2 RPL37 EGFR RND3 MDK ZMIZ1 TBC1D8 RPL12 PTK2 RABGAP1L HLA-B MBOAT2 HSPG2 CDH11 TJP1 OXSR1 RSAD2 DPYSL2 STC1

Decreased expression (100):
HSPA5, HSP90B1, GAPDH, CEMIP, NAMPT, CUL4B, RBM39, GPRC5A, KDM3A, GOLGA4, CANX, MYOF, ARFGEF2, KIAA1217, OGA, TNFRSF10D, SLC25A37, TMSB10, DHRS3, SEMA4B, PLAT, NPEPPS, LMNA, COPB1, KRT17,
CLU, TMSB4X, PTPN13, ANKRD33B, HDLBP, MINDY2, EMP1, PTMA, AHNAK, ARHGEF10, PJA2, HM13, CALR, SULF1, CTNND1, SDC4, ITGA2, ERC2, CFDP1, ETS1, KMT2E, TTC3, TMEM263, EIF2S2, ARL6IP1,
SF3B2, NCOA3, FOXO1, ALDH3A1, RPS21, EFHD2, PRELID2, ANKHD1, PARP4, IFI16, SEC31A, H1-0, ERAP2, LMAN1, GARS1, PNISR, WDR26, TOP1, NF1, LNPEP, RAB1A, DENND4C, COG6, DLG1, LIFR,
HYCC2, MORF4L2, MARCKS, METTL15, CD99, RLF, GFPT1, RIN2, EXOC6B, MON2, GNAS, IRF2BP2, ARHGAP29, VDAC1, ARFGAP3, IER3, PLEKHA1, S100A10, EHBP1, SLC45A4, HIP1, N4BP2L2, ACBD3, CAVIN1, SEC24D

Gene set: 18β-Glycyrrhetinic acid_Hs 766T
18β-Glycyrrhetinic acid perturbation in Hs 766T cell line (Tahoe Therapeutics)
